Organism: Mus musculus
Source: Enrichr library RNAseq Automatic GEO Signatures Mouse
Set type: genes differentially expressed between conditions of a GEO RNA-seq study

Up-regulated or higher (250):
Mtrfr, Dnase1, Zfp949, Nop10, C9orf72, Gm10443, Tsga10, Cd55, Nuak2, Zfp773, Cdkl4, Ch25h, Myl4, Htr1b, Klhl14, Ccdc28a, Hsph1, Rps7-ps3, Chchd2, Tmsb10, Gprin3, Gpr27, Cd200, Ahsa1, Rab9b,
Gm15459, Zfp804b, Pwwp3b, Msrb1, Vwc2l, Cntn4, C4bp, Ldb2, Rhou, Kcns3, Anapc16, Synpr, Tbca, B3galt2, Grem2, Plk1, C330018D20Rik, Timm22, Alox12b, Pgap1, Mturn, Crym, Pcmtd2, Ngb, Tmed4,
Gnb4, Mettl4, Csmd3, Magee2, Napepld, Dnah5, Zmat1, Zcchc12, Matn2, Gm13092, Sult1a1, Rit1, Epyc, Mfap1a, Pcdha1, Zfp874b, Grm8, Adnp2, Hspa8, Lct, Dnajb4, Ypel1, Prpsap2, Caly, Slc5a3,
Lman2l, Ntmt2, Znhit3, Umps, Atp6ap1l, Nrg1, Pmaip1, Zfp369, Cfap57, Nup85, H2bc21, Bbs4, Tmem50b, Txnl4a, Ccm2, Gap43, Eef1akmt1, Slc26a4, Cib2, Apol7b, Rfxap, Cct5, Cfap206, Serpinb6a, Tdrd1,
Iqcg, Tmem208, Ddit4, Capn10, Birc2, Cntn5, Zglp1, Dnaja4, Spag6l, Cr2, Zfp799, Hydin, Vat1l, Chl1, Mcfd2, Hspa1b, Fxyd6, Ldb3, Hif3a, Smoc2, Lmo3, Dpysl2, H2ac25, Ddt, Aimp2,
Esr1, Syt17, A830082N09Rik, Dynll1, Rasgrp2, Ppm1k, Dgkg, Pxylp1, Gm13835, Bhlhb9, Ppil4, Apold1, Uhrf2, Zfp583, Gm8956, Plxnc1, Eeig2, Ndn, Aldh3b2, Pid1, Plin4, Mcee, AW551984, Cfap90, Ano2,
Lrrc10b, Slx4ip, Tmco1, Mme, Zfp811, Chordc1, Dctn3, Fancb, Dach1, Lcn2, Tmem107, Ifit1bl1, Sgk1, Gpr88, Vegfd, Doc2b, Pop5, Akr1e1, Slc18b1, Bex4, Zfp961, Gprasp2, Gskip, Snca, Mrrf,
Ngdn, Utp23, Lrp13, Lypd1, Htr2c, Ccn3, Ramp3, Hnrnpc, Sesn1, Lamtor5, Fkbp5, Pnrc1, Ing3, Slc7a3, Pnck, Hspa1a, Rxrg, Cenpv, Impact, Cntnap5b, Pla2g4b, Scn3a, Mei4, Cdhr3, Rspo2,
Wfdc18, Dnajb1, Enox2, Hspb1, Elp6, Rps12, Jun, Prmt2, Alg11, Sphkap, Polr1d, Egfem1, Gpr85, Gpr6, Cdadc1, Scn3b, Cntnap5a, Klhl7, Slc25a38, Trhr, Gphr, Syndig1l, Mrps6, Unc5c, Nrsn2,
Bloc1s2, Cers6, Pttg1, Arl6ip1, Tenm1, Sorcs1, Sele, Gm14824, Bex1, Stmn4, St3gal1, Etnppl, Ldaf1, Grp, Rngtt, Ctxn2, Nt5c3b, Gspt2, Tacr3, Zfp493, Idi1-ps1, Limd2, Pgrmc1, Lyplal1, Gm12696

Down-regulated or lower (250):
Abi3bp, Acr, Acvrl1, Adgra2, Adora2b, Adss1, Aebp1, Afap1l1, AI467606, Akr1c14, Aldh1a1, Alpl, Amn, Angptl2, Ank1, Anxa5, Apcdd1, Aph1a, Apln, Arhgap27, Art3, Bltp3a, Bmper, Cadm4, Card10,
Cav1, Cd93, Cdc42ep1, Cdh5, Chrdl1, Cirbp, Cldn5, Clec14a, Cobll1, Col15a1, Crhbp, Cux1, Cxcl12, Cxcl14, Cyp26b1, Dbp, Dennd2c, Dhrs11, Dio2, Dis3, Disp3, Ece1, Egfl7, Egflam, Egfr,
Eml2, Eml3, Eng, Ephb1, Ephb3, Ephb4, Eps8, Erbb2, Ess2, Etv4, F5, Fads6, Fam180a, Fam181b, Fat1, Fbln5, Fgfbp1, Fgfr2, Fgfrl1, Fmnl1, Fmnl3, Frk, Fzd5, Garem2, Garre1,
Gbp4, Gcnt4, Gdf11, Gm14444, Gm28042, Gpam, Gpr153, Gstt3, H2-T24, Hells, Hes5, Hmgb3, Hsd11b1, Hspa12b, I830077J02Rik, Igf1, Il17ra, Il1a, Ildr2, Inf2, Inppl1, Itga1, Itm2a, Itpripl2, Kank4,
Kcnab3, Kcng4, Elk3, Kcnj10, Kcp, Kdr, Kif19a, Lepr, Lgr6, Lmo2, Maf, Mamdc2, Mdga1, Mfap3l, Mmgt2, Mmp15, Mrc1, Mroh5, Mtdh, Mxra7, Nacc2, Nefh, Nes, Nfic, Nherf1,
Nherf2, Nhsl3, Nod1, Nol9, Notch3, Ogfod3, Ogn, Olfml2a, Or51e1, Pacsin3, Pcdha4, Pdgfrb, Pdzrn3, Pear1, Pgm1, Phf12, Phldb2, Pitpnc1, Pitpnm3, Plekhh3, Plekho2, Pltp, Plxdc1, Plxnd1, Podxl,
Pou6f1, Ppp1r3f, Prex1, Prox1, Prrc2a, Ptgfr, Ptgis, Ptprb, Rab31, Rasa4, Rbm3, Rgs20, Rhbdd1, Rhbdf1, Rnd2, RP23-145I16.3, Rps6ka4, Rras, Scn1b, Serpinf1, Sp5, Sh3pxd2b, Shc4, She, Sipa1l2,
Slc13a4, Slc13a5, Slc1a5, Slc22a23, Slc22a8, Slc23a3, Slc30a10, Slc35b2, Slc38a3, Slc40a1, Slc4a4, Slc6a11, Slc6a6, Slc7a10, Slc9a5, Slco1c1, Smad9, Smarcd1, Smim1, Smok4a, Sned1, Sod3, Sox13, Sox17, Sox18,
Sox2, Sox7, Sp140, Sp8, Sphk1, Spin4, Sspn, Stac2, Steap3, Stpg1, Syde1, Syt15, Syt2, Tbx15, Tbxa2r, Tcerg1, Tcf7, Tek, Tgfb1i1, Thbd, Thsd1, Tinagl1, Tlr3, Tlr6, Tmem144,
Tmem215, Tmem40, Tmem51, Tmtc2, Tnfrsf11b, Tril, Trpm3, Trpm6, Tshz1, Tspan9, Ttc7, Ttll8, Tulp4, Utrn, Vamp1, Vegfa, Vgf, Vsig2, Vwa1, Wdfy4, Wnt3, Zbtb7b, Zfp280c, Zfp687, Zic2

Gene set: Prefrontal Neurotransmission Blocking Accumbens GSE124583 1
Study: GSE124583
